Organism: Mus musculus
Source: Enrichr library RNAseq Automatic GEO Signatures Mouse
Set type: genes differentially expressed between conditions of a GEO RNA-seq study

Up-regulated or higher (250):
0610030E20Rik, 1600012H06Rik, 4833420G17Rik, 9330151L19Rik, Abtb1, AC109138.1, Aco1, Adam15, Adora2a, Agtrap, AI467606, Alkbh4, Ankra2, Ankrd12, Anxa7, Ap3m1, Apbb1, Aplp2, Ar, Arl14ep, Asah1, Atg9a, Atp2b4, Atp6v0d1, Atxn1,
B230219D22Rik, Bbs12, Bloc1s3, Brms1l, CAAA01147332.1, Calcoco1, Carmil2, Carns1, Cbx6, Cd99l2, Cdk16, Cep97, Cerk, Cers5, Chfr, Chst14, Clybl, Cnih2, Crebl2, Ctnna1, Cxcr3, Cyb5a, Cyfip1, Cyren, D630039A03Rik,
Dcaf17, Dcaf6, Dennd1c, Dhrs1, Dmac2, Dnajc9, Dntt, Donson, Dpp8, Dst, Dstn, Dtx3, Echdc2, Eif4e3, Elac1, Endod1, Etfbkmt, Fads1, Fam149b, Fam169b, Fbxo44, Flad1, Foxred2, G2e3, Gabarapl1,
Garin3, Gatad1, Gatc, Gclm, Gm11110, Gm15821, Gm20683, Gmfb, Gng2, Gnpda1, Golga1, Gp1ba, Gpr68, Gprc5b, Gpx4, Grik5, Grina, Habp4, Hexb, Hip1r, Hmg20b, Hmgb1-ps8, Iffo1, Ifnar1, Ifnar2,
Ikzf4, Il10ra, Il10rb, Il15ra, Inpp5k, Izumo4, Jrkl, Kctd17, Kdm3a, Khdc4, Kif3c, Klhl42, Klrc2, Lactb2, Lca5, Lgals4, Lmf2, Lrrc3b, Ltap1, Ltk, Lyrm9, Matk, Mcoln1, Mettl25b, Mfap3,
Mgst2, Mif4gd, Miip, Mims2, Mlec, Mocos, Mospd2, Ms4a6c, Mtcp1, Mterf1a, Mthfr, Mxi1, Myo1c, Ndrg2, Neu1, Neu3, Nmrk1, Npc1, Nrg2, Nxpe3, Ocel1, Ogt, Osm, Ostm1, Pcbp4,
Pcgf1, Pcmtd2, Pdk2, Pdxdc1, Pgap2, Phldb3, Plekha4, Plpp5, Plscr1, Pnisr, Pou6f1, Ppm1m, Prkcz, Ranbp10, Rbm45, Pan2, Rnf170, Rnf216, Rnf34, Rnft1, Rsrp1, Runx2, S100pbp, Sack1h, Samhd1,
Scarb2, Scpep1, Sdr39u1, Sec22c, Selplg, Serinc5, Siral2, Sla2, Slc25a35, Slc25a45, Slc35g2, Slc39a1, Slc43a2, Slc66a3, Smim14, Smpd1, Smug1, Snapc3, Snx32, Snx33, Soat2, Srsf1, Ssbp2, Ssh3, Stim2,
Stx11, Suox, Syne1, Tbc1d17, Tbx6, Tcirg1, Tcta, Thada, Thap3, Tia1, Tmem106b, Tmem140, Tmem165, Tmem19, Tmem71, Tnfrsf13c, Tnfrsf26, Tnfsf8, Tom1, Tom1l2, Tor4a, Tpp1, Trim24, Trim68, Trps1,
Ttc14, Tubb4a, Usb1, Usp35, Vamp1, Vma12, Vps54, Washc5, Wdr45, Wdr91, Ypel3, Zbtb1, Zbtb7b, Zdhhc12, Zdhhc2, Zfc3h1, Zfp160, Zfp207, Zfp260, Zfp280c, Zfp329, Zfp386, Zfp397, Zfp945, Zfp948

Down-regulated or lower (250):
Acot2, Afg2a, Arf3, Arhgap5, Armcx2, As3mt, Ascc3, Atf4, Atp1b1, AW011738, B4galt5, Bambi, Bst2, Btbd10, Camk2b, Ccdc117, Ccnd2, Cd72, Cdc6, Cebpb, Cep57l1, Chn2, Chst15, Cited2, Cmpk2,
Coq10b, Cracd, Csrnp1, Cxcr4, Cxxc5, Daxx, Ddx60, Dhx58, Dnajb1, Dnajb4, Dnajb9, Dnmt1, Dock4, Dtx1, Dusp1, Dusp10, Dusp4, Dusp5, Dyrk1a, Dzip1, E2f8, Eeig2, Egr3, Ehd1, Ehd4,
Eif2ak2, Emid1, Ephx1, Ets2, Fam186b, Fanca, Fbxo28, Fchsd2, Fmnl3, Fosl2, Frmd4b, Gadd45a, Galnt10, Gch1, Gem, Gm10052, Gm17971, Gm26920, Gm4971, Gpr183, Gpr3, Gstcd, Gtf2ird1, H1f2, Helz2,
Herc6, Hmgn1, Icosl, Ifi208, Ifi35, Ifih1, Ifit1, Ifit3, Ifit3b, Ifngr2, Ifrd1, Iqsec1, Irag1, Irf7, Irs2, Isg15, Isg20, Itpkb, Jarid2, Junb, Kdm6b, Kif20b, Klf2, Klf4, Klf6,
Klk8, Lad1, Lipo3, Lpin1, Lrrtm2, Lyar, Maff, Marcksl1, Mcm5, Mex3c, Mfhas1, Mgat5, Mtss1, Mx1, Mx2, Mylip, Nf1, Nfil3, Nfkbid, Nme4, Nmnat2, Arc, Nr4a1, Nr4a2, Nudt15,
Nup50, Oas1a, Oas2, Oas3, Oasl1, Oasl2, P2rx7, Parp10, Pdlim4, Pdlim7, Per1, Per2, Pex6, Pik3c2b, Pik3cg, Pim3, Pitpnm2, Pkp4, Plcl2, Plk2, Pnrc1, Pogz, Pola1, Polq, Ppa1,
Ppp1r13b, Ppp1r15a, Prag1, Prpf40b, Psat1, Ptma, Ptp4a1, Ptp4a3, Ptpn6, Qpct, Rab11fip4, Ramp1, Rapgef2, Rarg, Rasa2, Rasl11b, Rcor1, Rftn2, Rgs1, Rgs2, Rnf213, Rph3a, Rps17, Rps2, Rsad2,
Sema4b, Septin11, Sh3pxd2a, Siah2, Sik1, Sipa1, Slc16a10, Slc25a25, Slc26a10, Slc27a6, Slc38a2, Slc3a2, Slfn5, Smad7, Smc1a, Smurf2, Smyd5, Snx18, Sorcs2, Sox4, Spag5, Spred1, Spred2, Spty2d1, Srsf12,
Srsf3, Stk17b, Stk40, Stmn1, Sumo3, Syde1, Szrd1, Tacc2, Tagap, Tcof1, Tent4a, Tet1, Tgif2, Tiam1, Tlr7, Tmem11, Tmem243, Tnfaip3, Tnfrsf10b, Tnfrsf12a, Tnk2, Tob1, Tob2, Tra2a, Tra2b,
Trim13, Trim30c, Tspan9, Ttc3, Tuba1b, Ube2s, Ube2t, Ubxn11, Usp18, Usp22, Utp14b, Vangl2, Vps37b, Wsb1, Xkrx, Ywhab, Zbtb10, Zbtb21, Zc3h12a, Zcchc12, Zfand2a, Zfp318, Zfp365, Zfp683, Zfp703

Gene set: Il-21 Tumor-Reactive Anti-Pd-1 Antibody GSE164093 3
Study: GSE164093
